BA-69-DU95_1uM
Homo sapiens, Harmonizome dataset NIBR DRUG-seq U2OS MoA Box Gene Expression Profiles

Dose=1uM, Doconexent, PPARalpha Agonists targeting PPARA (Novartis, 445580)

Link: https://pubchem.ncbi.nlm.nih.gov/compound/445580
Set type: drug perturbation
Association: gene-drug perturbation associations by differential expression of gene following drug perturbation
Measurement: gene expression by RNA-seq

Increased expression (2):
RPS14 NDUFB7
